Gene set: BRD-K76908866_CP-724714_SKBR3_3_h_0.04_um
Species: Homo sapiens
Database: Harmonizome dataset LINCS L1000 CMAP Signatures of Differentially Expressed Genes for Small Molecules
Set type: small molecule perturbation
Association: gene-small molecule associations by differential expression of gene following small molecule perturbation
Measurement: gene expression by L1000 assay

Increased expression (26):
SPAG4, ESR1, MAGED1, AGTR1, DLK1, CCR7, MBP, GNLY, SELENOP, VIM, HLA-DPB1, RASA4, OPN3, RPS4Y1, ZNF217, 1060P11.3, CCNG2, KDM3A, CLDN3, WT1, CCNG1, POLG2, RNF19B, CMAHP, NRCAM,
DHRS2

Decreased expression (35):
- AREG (amphiregulin)
- ARPP19 (cAMP regulated phosphoprotein 19)
- CA2 (carbonic anhydrase 2)
- CCNE2 (cyclin E2)
- CHN1 (chimerin 1)
- CNN3 (calponin 3)
- CX3CL1 (C-X3-C motif chemokine ligand 1)
- CXCL9 (C-X-C motif chemokine ligand 9)
- DKK3 (dickkopf Wnt signaling pathway inhibitor 3)
- DNAJA3 (DnaJ heat shock protein family (Hsp40) member A3)
- EIF5A (eukaryotic translation initiation factor 5A)
- EPS8 (EGFR pathway substrate 8, signaling adaptor)
- FHL1 (four and a half LIM domains 1)
- H2AZ2 (H2A.Z variant histone 2)
- IGFBP7 (insulin like growth factor binding protein 7)
- ITGAE (integrin subunit alpha E)
- MED21 (mediator complex subunit 21)
- MME (membrane metalloendopeptidase)
- MMP12 (matrix metallopeptidase 12)
- MMP3 (matrix metallopeptidase 3)
- MSMO1 (methylsterol monooxygenase 1)
- MT1E (metallothionein 1E)
- NKX3-1 (NK3 homeobox 1)
- NQO1 (NAD(P)H quinone dehydrogenase 1)
- PAM (peptidylglycine alpha-amidating monooxygenase)
- PCLAF (PCNA clamp associated factor)
- PHLDA1 (pleckstrin homology like domain family A member 1)
- POLE3 (DNA polymerase epsilon 3, accessory subunit)
- RGCC (regulator of cell cycle)
- SERPINB5 (serpin family B member 5)
- SERPINE2 (serpin family E member 2)
- SPRED2 (sprouty related EVH1 domain containing 2)
- SULF1 (sulfatase 1)
- TNS3 (tensin 3)
- XIST (X inactive specific transcript)
